Organism: Homo sapiens
Source: Harmonizome dataset LINCS L1000 CMAP Signatures of Differentially Expressed Genes for Small Molecules
Set type: small molecule perturbation
Association: gene-small molecule associations by differential expression of gene following small molecule perturbation
Measurement: gene expression by L1000 assay

Increased expression (47):
- 1060P11.3
- ABAT (4-aminobutyrate aminotransferase)
- AGT (angiotensinogen)
- APOC1 (apolipoprotein C1)
- APOC2 (apolipoprotein C2)
- ASMTL (acetylserotonin O-methyltransferase like)
- BLVRB (biliverdin reductase B)
- CAST (calpastatin)
- CBS (cystathionine beta-synthase)
- CDH2 (cadherin 2)
- CDH6 (cadherin 6)
- CHMP4A (charged multivesicular body protein 4A)
- DDIT4 (DNA damage inducible transcript 4)
- DDX3Y (DEAD-box helicase 3 Y-linked)
- DHRS3 (dehydrogenase/reductase 3)
- EIF1AY (eukaryotic translation initiation factor 1A Y-linked)
- FGA (fibrinogen alpha chain)
- FTH1 (ferritin heavy chain 1)
- FZD10 (frizzled class receptor 10)
- GC (GC vitamin D binding protein)
- GNAS (GNAS complex locus)
- GPX3 (glutathione peroxidase 3)
- HP (haptoglobin)
- IFIT1 (interferon induced protein with tetratricopeptide repeats 1)
- ISG15 (ISG15 ubiquitin like modifier)
- LEF1 (lymphoid enhancer binding factor 1)
- LYPD1 (LY6/PLAUR domain containing 1)
- MEP1A (meprin A subunit alpha)
- MT1F (metallothionein 1F)
- MT1G (metallothionein 1G)
- MT1H (metallothionein 1H)
- MT1HL1 (metallothionein 1H like 1)
- MT1M (metallothionein 1M)
- MT1X (metallothionein 1X)
- MYO10 (myosin X)
- NME4 (NME/NM23 nucleoside diphosphate kinase 4)
- PDCD4 (programmed cell death 4)
- RUBCNL (rubicon like autophagy enhancer)
- SCD (stearoyl-CoA desaturase)
- SEC14L1 (SEC14 like lipid binding 1)
- SERPINA3 (serpin family A member 3)
- SEZ6L2 (seizure related 6 homolog like 2)
- SIDT2 (SID1 transmembrane family member 2)
- SLC26A2 (solute carrier family 26 member 2)
- TF (transferrin)
- USP7 (ubiquitin specific peptidase 7)
- ZNF586 (zinc finger protein 586)

Decreased expression (50):
- GLRX (glutaredoxin)
- HSPA1A (heat shock protein family A (Hsp70) member 1A)
- HES1 (hes family bHLH transcription factor 1)
- CXCL8 (C-X-C motif chemokine ligand 8)
- CD24 (CD24 molecule)
- HSPA8 (heat shock protein family A (Hsp70) member 8)
- LUC7L3 (LUC7 like 3 pre-mRNA splicing factor)
- ADAMTS1 (ADAM metallopeptidase with thrombospondin type 1 motif 1)
- LUM (lumican)
- SYNE3 (spectrin repeat containing nuclear envelope family member 3)
- GNG11 (G protein subunit gamma 11)
- RIN2 (Ras and Rab interactor 2)
- SRSF7 (serine and arginine rich splicing factor 7)
- TMEM47 (transmembrane protein 47)
- CCN1 (cellular communication network factor 1)
- MEF2C (myocyte enhancer factor 2C)
- MAFF (MAF bZIP transcription factor F)
- CORO1A (coronin 1A)
- ATP11B (ATPase phospholipid transporting 11B (putative))
- NBPF10 (NBPF member 10)
- SPARC (secreted protein acidic and cysteine rich)
- FOSL1 (FOS like 1, AP-1 transcription factor subunit)
- VNN1 (vanin 1)
- SOX4 (SRY-box transcription factor 4)
- DUSP6 (dual specificity phosphatase 6)
- KRT17 (keratin 17)
- TFPI2 (tissue factor pathway inhibitor 2)
- HSP90AA1 (heat shock protein 90 alpha family class A member 1)
- CST7 (cystatin F)
- TM4SF1 (transmembrane 4 L six family member 1)
- DNAJA1 (DnaJ heat shock protein family (Hsp40) member A1)
- ENC1 (ectodermal-neural cortex 1)
- CLDND1 (claudin domain containing 1)
- IER3 (immediate early response 3)
- SLC27A3 (solute carrier family 27 member 3)
- DCN (decorin)
- MKI67 (marker of proliferation Ki-67)
- CSTA (cystatin A)
- VCAN (versican)
- GPNMB (glycoprotein nmb)
- NFIB (nuclear factor I B)
- SMCO4 (single-pass membrane protein with coiled-coil domains 4)
- KRT19 (keratin 19)
- SERPINB2 (serpin family B member 2)
- RPL10 (ribosomal protein L10)
- MMP9 (matrix metallopeptidase 9)
- TACSTD2 (tumor associated calcium signal transducer 2)
- LPCAT1 (lysophosphatidylcholine acyltransferase 1)
- METTL3 (methyltransferase 3, N6-adenosine-methyltransferase complex catalytic subunit)
- HSPA6 (heat shock protein family A (Hsp70) member 6)

Gene set: BRD-K88677950_-666_HEPG2_6.0_h_10.0_um
